Set: BRD-K30240666_-666_HEPG2_6.0_h_10.0_um
Species: Homo sapiens
Database: Harmonizome dataset LINCS L1000 CMAP Signatures of Differentially Expressed Genes for Small Molecules
Set type: small molecule perturbation
Association: gene-small molecule associations by differential expression of gene following small molecule perturbation
Measurement: gene expression by L1000 assay

Increased expression (60):
- 1060P11.3
- ACP3 (acid phosphatase 3)
- ACSL3 (acyl-CoA synthetase long chain family member 3)
- ADAM10 (ADAM metallopeptidase domain 10)
- APOD (apolipoprotein D)
- ARHGAP29 (Rho GTPase activating protein 29)
- CAST (calpastatin)
- CD24 (CD24 molecule)
- CLIC4 (CLIC family member 4)
- CYB5R2 (cytochrome b5 reductase 2)
- CYP51A1 (cytochrome P450 family 51 subfamily A member 1)
- DDIT4 (DNA damage inducible transcript 4)
- DDX17 (DEAD-box helicase 17)
- DHCR24 (24-dehydrocholesterol reductase)
- DHCR7 (7-dehydrocholesterol reductase)
- DHRS2 (dehydrogenase/reductase 2)
- FDFT1 (farnesyl-diphosphate farnesyltransferase 1)
- FDPS (farnesyl diphosphate synthase)
- GPNMB (glycoprotein nmb)
- GPR37 (G protein-coupled receptor 37)
- GULP1 (GULP PTB domain containing engulfment adaptor 1)
- GUSBP3 (GUSB pseudogene 3)
- HBB (hemoglobin subunit beta)
- HMGCR (3-hydroxy-3-methylglutaryl-CoA reductase)
- HMGCS1 (3-hydroxy-3-methylglutaryl-CoA synthase 1)
- HSP90B1 (heat shock protein 90 beta family member 1)
- HSPB8 (heat shock protein family B (small) member 8)
- IDI1 (isopentenyl-diphosphate delta isomerase 1)
- IFI44L (interferon induced protein 44 like)
- IKZF1 (IKAROS family zinc finger 1)
- KLK10 (kallikrein related peptidase 10)
- KLK11 (kallikrein related peptidase 11)
- KLK5 (kallikrein related peptidase 5)
- KLK6 (kallikrein related peptidase 6)
- KLK8 (kallikrein related peptidase 8)
- LPAR6 (lysophosphatidic acid receptor 6)
- MAP7 (microtubule associated protein 7)
- MLPH (melanophilin)
- MSMB (microseminoprotein beta)
- MSMO1 (methylsterol monooxygenase 1)
- MUC16 (mucin 16, cell surface associated)
- OPN3 (opsin 3)
- PAEP (progestagen associated endometrial protein)
- QPCT (glutaminyl-peptide cyclotransferase)
- SCD (stearoyl-CoA desaturase)
- SCGB1D2 (secretoglobin family 1D member 2)
- SCGB2A1 (secretoglobin family 2A member 1)
- SHTN1 (shootin 1)
- SLC16A6 (solute carrier family 16 member 6)
- SLC75A1 (solute carrier family 75 member 1)
- SLC7A11 (solute carrier family 7 member 11)
- SQLE (squalene epoxidase)
- SST (somatostatin)
- ST6GALNAC5 (ST6 N-acetylgalactosaminide alpha-2,6-sialyltransferase 5)
- TBX3 (T-box transcription factor 3)
- TFPI2 (tissue factor pathway inhibitor 2)
- TRIB3 (tribbles pseudokinase 3)
- TXNIP (thioredoxin interacting protein)
- VGLL1 (vestigial like family member 1)
- VLDLR (very low density lipoprotein receptor)

Decreased expression (36):
F12, NTRK2, SELENOP, TLR4, RAD23B, PFKFB3, PCOLCE2, TPM1, PODXL, ELP1, NREP, EGR3, FABP1, GRIA2, KIF5C, CLEC2B, ACSL5, TCF7L2, ZEB1, IER3, KRT20, TXNDC9, ABAT, CMAHP, AKR1C3,
LGALS4, ID1, HIGD1A, TGFB1, CA2, TGFBR2, JAG1, RNF138, CLTB, FCGBP, SOX4
